Organism: Homo sapiens
Source: Enrichr library LINCS L1000 Chem Pert
Set type: genes differentially expressed after treatment with a drug or compound
Resource: https://clue.io/

Up-regulated or higher (154):
AAGAB, ABHD6, ABI2, ACAA2, ACD, AKIRIN2-AS1, AKR1A1, ALG12, ANK1, AOX1, APOF, ARHGEF10, ARHGEF4, ARSD, ATG3, ATP2B3, BCL7C, BRD3OS, CACNB1, CAD, CAST, CCDC30, CCNC, CCND2, CD3E,
CDH3, CDK7, CEP290, CEP76, CHML, COL4A3, COPS7B, COPS8, COPZ1, CPD, CROCCP3, CRTAP, CTSE, CXCR5, CYP2R1, DECR2, DNMT1, DTNA, DYRK4, EI24, ENDOU, EPHX2, FERMT2, FGFR4, FSD1,
GAPDH, GBE1, GJD2, GRB7, GTPBP8, HAVCR1, HSPA1L, HTR5A, IDUA, IER3, IFNGR1, IGF1R, IGHMBP2, IL6ST, IQGAP1, ITGB1BP1, ITGB5, ITPR1, JAG2, KBTBD11, KCNA5, KCNJ5, KCNMA1, KCNQ2, KCNS3,
KIF22, KLHL9, LGALS8, LGMN, LGR4, LMO4, LMX1B, LOC100507009, LRPAP1, MARS1, MEAK7, MPP3, MPZL1, NCAPD2, NCKAP1, NEUROD6, NMI, NOX1, NPAS2, NPHP4, NPM1, NPR1, NPRL3, NRIP2, NRIP3,
NTRK2, NUDT21, OGFRL1, OR10J1, ORC1, P2RY13, PCBD1, PDK3, PGGT1B, PIP4K2A, PLCE1, PNLIPRP2, PNMA2, PRDM16, PRKX, PRPF18, PRR14, PSMF1, RELB, RNF167, SEC63, SERPINA6, SFRP1, SOS2, SYT1,
SYT11, TAF4, TAF6, TAPBPL, TAX1BP1, TBC1D1, TBX10, TCP11L1, TIMP3, TM4SF1, TMEM106C, TMEM161A, TMPRSS3, TNFRSF9, TSKU, TXNRD1, UCP3, VEGFA, WSB1, XK, YME1L1, ZBTB24, ZKSCAN5, ZNF10, ZNF33B,
ZNF493, ZNF783, ZNHIT2, ZNHIT3

Down-regulated or lower (65):
ABCD1, ABHD5, ADAMTS7, ADM, AKR1C1, ALDH3A2, ALDH6A1, AP1M2, APOC2, ARHGAP35, ASMT, ATP5PO, ATXN7L1, BCL7A, BEX4, BTD, C1orf159, C2orf72, CACTIN, CADM4, CALCOCO1, CBLB, CCL22, CCNF, CEP83,
CETN3, CHMP1B, CIB2, CLDN7, COL5A3, CREBBP, CREBZF, DHRS7B, DLEC1, EGR4, ERBB3, ERG, ESRRA, EVPL, EXT2, FAM13A, FAM163A, FDPS, FGFR2, FOXJ3, GOLGB1, GSTM1, HADH, IGFBP2, LINC00588,
NOLC1, NR5A2, NTRK2, NXT1, PPP1R17, PRKACA, QTMAN, TMEM267, TNFRSF4, YJU2, ZNF287, ZNF821, ZNF83, ZNF862, ZNF91

Gene set: CPC001 HCC515 24H-kn-62-10.0
